Gene set: APOLD1
Species: Homo sapiens
Database: Harmonizome dataset LINCS L1000 CMAP CRISPR Knockout Consensus Signatures
Description: apolipoprotein L domain containing 1. APOLD1 is an endothelial cell early response protein that may play a role in regulation of endothelial cell signaling and vascular function (Regard et al., 2004 [PubMed 15102925]).[supplied by OMIM, Dec 2008] (NCBI Entrez Gene Database, 81575)
Link: https://ncbi.nlm.nih.gov/gene/81575
Set type: gene perturbation
Association: gene-gene associations by differential expression of gene A following perturbation of gene B
Measurement: gene expression by L1000 assay

Increased expression (250):
CXCL14, FCGBP, RPA3, LSM5, TXNDC9, DCXR, TMEM14B, SEC23A, SDC2, SNRPG, CDCA4, CPVL, TMX1, CCNE2, OLFM1, POLE2, FGFR3, HMGB2, FRZB, SUB1, COMMD8, TMEM38B, TMT1A, HADHA, NANOG,
NSL1, COPS4, LYZ, UGT2B15, SAMSN1, SIVA1, DCK, TMEM14A, UGT2B17, NPTX2, FASN, ATF1, SELENOP, FABP1, MDFIC, PLA2G2A, BIRC5, DNASE1L3, CAPZA2, LGALS13, KDM5D, RNASE6, LYPLA1, DLGAP5, ADORA2B,
AMD1, THBS1, HAT1, CBX3, FAM162A, PRDX4, ADAMDEC1, CRIP2, SERPINF1, PLOD2, GNG10, MAD2L1, SEPTIN10, CLCA1, CNPY3, SUMO3, KRT20, THYN1, ENPP1, SKIC8, HOMER2, CRYZ, TMSB15A, TMED7, NUP54,
PECR, CCL19, NIPSNAP2, SKP1, SELENOF, GLB1L2, CDK1, TYROBP, TFPI, ESR1, F3, CRLF1, MTARC1, NETO2, MAP2K6, MXRA8, CD302, RMI1, GGH, ARL3, USP1, CDKN2C, NDUFB6, DEK, LBR,
NCAPD3, ADH5, ALPL, PEX2, TMEM106C, ITGB3BP, EVI2A, TMEM158, FAM234B, RBM3, INSIG1, MS4A12, PTP4A2, TNC, RCN2, AASDHPPT, COX7A2, CCL21, MUC2, CXADR, AURKA, DPYD, AIMP1, REG1B, PPP1CB,
NFE2L2, RUVBL1, SLIRP, APOC2, TRMT5, GSTO1, LGR4, ADH1C, PRR11, AKR7A2, VBP1, CPS1, ZBTB18, ENO1, PLAT, UCHL3, LY86, CDKN3, GSTM3, ACAT2, FOXF1, SFPQ, SNX7, CETN2, SLC2A4RG,
UBR7, PSIP1, TARDBP, ALG5, PAK1IP1, TBC1D9, PRPS2, IPO5, MAOA, ASPH, PIMREG, ITGAE, HPRT1, RAB20, PRDX3, ADGRF5, NUP107, MCUB, MRPL20, PLPBP, IFT52, TFDP1, HMGN2, PFDN4, EIF1AY,
THAP12, ZCCHC10, C1orf174, PRIM1, GINS1, MS4A6A, SNRPE, PPA2, SLC25A24, PLEKHF2, COQ2, RTN1, MCF2L, ITIH2, PSMD10, CGRRF1, SLC26A3, NEIL3, ACKR3, PRKDC, METTL5, SCD5, LIN7C, CCNA2, MAGT1,
SLC47A1, NMU, NXT2, TMBIM4, SDC1, PTTG1, YEATS4, CCNF, CGA, ECT2, PCK1, CD209, EIF4E, TSPAN6, SLC29A1, SRGN, CHP2, KCTD12, ICMT, CD320, AGPAT5, RBX1, PFKL, LDOC1, KRT10,
PSMA2, COXFA4, CLEC7A, TCEA1, CETN3, LSM6, OLFM4, ALDOA, KRT8, ISOC1, SRSF3, SNRNP40, HSPA13, GPA33, DEGS1, CNIH1, CD2, AZI2, HMGB3, KLHL23, CKAP2, SLC20A1, AGR2, GINS2, SLC35A5

Decreased expression (250):
HSPA1A, SERPINB2, S100A8, CHAC1, DNAJA3, CDKN1A, MMP1, CXCL1, CXCL8, IFI27, PDZK1IP1, KLK10, BTG1, KLK11, AKAP12, MX1, CRYAB, PPP1R15A, INPP4B, INHBA, S100A9, IRS2, RRAGD, CRISP3, CXCL5,
KLHL24, BIK, EGR1, CFB, SOX4, KRT14, BTG2, GSTP1, HMOX1, AMDHD2, LTF, GABARAPL1, LCN2, OAS3, TRIM22, SIRPA, SLPI, ECM1, IFI44L, ATF3, TNFAIP3, RELB, SLC18A1, MMP7, QPCT,
CITED2, DNAJB2, FXYD3, KRT15, PMAIP1, PSMB8, AZGP1, IFIT3, CSRP3, LAMP3, MID1IP1, PLK2, RHCG, SLC2A6, UBE2L6, GADD45A, ASNS, NUPR1, TPD52L1, CHST11, TIPARP, GABRP, RNF167, SLC6A14, TUBB2A,
IGLL1, ATF7IP, CEACAM6, TAP1, CLCA2, MVP, P4HA2, RALBP1, LRP4, STX4, ZNF91, JAK1, APOD, TGM2, ATF4, ABLIM1, CRABP2, CA2, IL1B, IL32, NEAT1, CCL20, ABHD4, SAMD9, SPR,
TENT5A, TRIP6, CUX1, USP18, FKBP11, HERC6, IL1RN, STK38, S100A12, NARS1, H2BC5, DNAJB1, TNFSF9, FLRT3, IFIT1, SCGB2A2, IFIH1, MT1X, S100P, ADM, FADS3, NEU1, ZBED2, PSAP, IFI6,
OPTN, SYT1, CALB1, CEBPB, PI3, POLDIP2, S100A14, ADAMTS5, AMOTL2, WIPI1, G0S2, GAB2, TNFSF10, ISG20, ELANE, MYO1C, CXCL2, PRAME, ZMAT3, RGCC, RFTN1, RND1, DEFB1, FNDC3B, SERPINB7,
RRAGC, MARK4, BCL2L2, ADAM10, AKAP8L, STC2, KLF6, JUNB, CRCT1, IER5, SCEL, CD81, ADRB2, EGFL6, SETD5, MGLL, KLF4, ISG15, TSPAN8, GPR137B, APOL1, FOXO1, IGF2R, LIMK2, ASS1,
UBAP2, BMP2, PCBD1, ZKSCAN1, KLK5, RASGRP1, DUSP10, TCN1, ATP6V1E1, TARBP1, GSN, SOBP, MAP1LC3B, HECA, INPP1, RALA, CXCL3, MICB, UBE2H, LAMA3, GULP1, SPRR2B, ALDH1A1, PIEZO1, TRIB3,
CDIPT, HTATIP2, MYH9, OAS2, KLK6, AKAP9, S100A11, NFATC3, FOSL2, TUBA4A, DRAM1, DCN, RBMS1, MT1G, MFSD12, LYST, BACH2, SGK1, MYOF, ZBTB16, IFI35, ETHE1, SEC14L1, CHP1, TUG1,
ADAMTS1, IFITM1, LAMC2, TACSTD2, DDIT3, OGA, ZYX, CTSL, MAGEA3, RC3H2, RIGI, YBX3, PLOD3, CAPN3, RTCA, IRF1, SLC7A1, CEBPG, MACF1, PDXDC1, ZC3H12A, MYH10, VGLL4, MAGED1, KRT6A
